Genes Up-Regulated In Microglial Cells Of R6/2 Vs WT PMID32681824
Homo sapiens, Enrichr library HDSigDB Human 2021

Study: PMID:32681824
Set type: gene signatures collected for Huntington's disease research
Resource: https://www.hdinhd.org/

Genes (28):
- TMCC3 (transmembrane and coiled-coil domain family 3)
- ATP1B1 (ATPase Na+/K+ transporting subunit beta 1)
- TTR (transthyretin)
- KCNIP4 (potassium voltage-gated channel interacting protein 4)
- ZEB2 (zinc finger E-box binding homeobox 2)
- PTPRJ (protein tyrosine phosphatase receptor type J)
- UBB (ubiquitin B)
- CAMK1D (calcium/calmodulin dependent protein kinase ID)
- DLG2 (discs large MAGUK scaffold protein 2)
- HSPA8 (heat shock protein family A (Hsp70) member 8)
- RTN1 (reticulon 1)
- PCDH9 (protocadherin 9)
- KCNMA1 (potassium calcium-activated channel subfamily M alpha 1)
- CCND3 (cyclin D3)
- NRXN1 (neurexin 1)
- SGCZ (sarcoglycan zeta)
- LSAMP (limbic system associated membrane protein)
- SERINC1 (serine incorporator 1)
- LRP1B (LDL receptor related protein 1B)
- LY86 (lymphocyte antigen 86)
- UBC (ubiquitin C)
- NRXN3 (neurexin 3)
- HSP90AB1 (heat shock protein 90 alpha family class B member 1)
- HSP90AB3P (heat shock protein 90 alpha family class B member 3, pseudogene)
- GRID2 (glutamate ionotropic receptor delta type subunit 2)
- ROBO1 (roundabout guidance receptor 1)
- TENM2 (teneurin transmembrane protein 2)
- MGAT4C (MGAT4 family member C)
